# Troglitazone-1200 mg/kg in Corn Oil-Rat-Liver-3d

Organism: Rattus norvegicus
Source: Enrichr library DrugMatrix
Set type: genes differentially expressed in rat or human cells and tissues after a compound
Resource: https://ntp.niehs.nih.gov/drugmatrix/

Up-regulated or higher (303):
Fmo5, Pxmp4, Hspa5, UGT1A6, Tmed10, Cyp3a18, Comt, Maob, Srd5a1, Hp, Urah, Gstt3, Rmnd5a, Sdhd, Apoa5, Os9, Sc5d, Akr1d1, Ndufb7, Aifm1, Cpt1a, Acsm2, Esd, Glyatl2, Plbd2,
Dgat2, Akap4, Ppcs, Gadd45a, Clk4, Hadh, Cyp51, Atf3, Tm9sf2, Acadl, Rbm8a, Rnase4, Ctsl, Acaa1b, Ehhadh, Clu, Pmvk, Mat1a, Selenop, Cyp3a23-3a1, Cyp2c6, Aspg, Hacl1, Enpp3, As3mt,
Rabep1, Csad, Avpr1a, Popdc2, Cept1, Fads1, Copz1, RGD1565157, Enpp2, Nfe2l2, Cyp2j3, Cdh17, Gsta2, Id2, Adora3, Gsta3, Mvk, C1qbp, Chka, Uox, Ppp2ca, Ece1, Ppp1r3c, Dusp5, Egr1,
Zfp36l1, Ebpl, Zfp36, Tmem254, Stac3, Tmed2, Ivns1abp, Rps8, Slc27a2, Etfb, Hibadh, Cyp3a9, Fmo3, Acox1, Pnpla2, Fos, Osbpl9, Ccnl1, Sub1, Orm1, Aldh3a2, Sult1e1, Tmem97, Kctd6, Depp1,
Rpp14, Hprt1, Cd63, Fth1, Cpeb4, Fetub, Adipor2, Adamts1, Abhd14b, Cpn1, Pck1, Dst, Arl8b, Hmgcr, Il6r, Hmgn1, Retsat, Ppp4r3a, Ldlr, Pttg1ip, Pon2, Acaa2, Aadat, Creld2, Klf6,
Ctsh, Slco1a1, Fmo1, Itih4, Smim14, Icam1, Jun, Tnf, Txn1, Cd14, Gnb1, Cdo1, Park7, Pfkfb1, Tmt1a, Ifrd1, Adh7, Slc19a2, Acss2, Acadm, Cp, Glod5, G0s2, Igsf11, Itih3,
Nop9, Hrg, Abca8a, Acads, Aldh6a1, Pbld1, Acsl1, Canx, Fcgrt, Stbd1, Tprg1l, Cdkn1a, Tpt1, Cth, Pnrc1, Sult2a1, Fdft1, Retreg1, Hmgcs1, Cr1l, Stradb, Atp6v1c1, Slc38a4, Pgam1, Slc6a13,
Btg2, Fh, Mfsd2a, Pdlim1, Gbe1, Tsku, Sar1b, Clpx, Upb1, Snx3, Lamp1, Ms4a7, Nsdhl, Sult1a1, Vmp1, Srsf11, Sod1, Cyp2c22, Fbxo7, Gabarap, Pmpca, Tsc22d3, LOC679725, Echs1, Stat3,
Trib1, Eif5, C4bpb, Uso1, Slc25a25, Acsl4, Baat, Zfp354a, Nudt4, Kmo, Enc1, Dstn, Pxmp2, Pigr, Ndufb11, Slc38a2, Hspa8, Mvd, Cfi, Isca2, Bag3, Cyp2e1, Stmp1, Rps3a, Thada,
Lypla2, Azgp1, Pccb, Ndel1, Hnrnpm, Adh1c, LOC120102456, Sqor, Ces1c, Ahcy, St3gal6, Hsd17b6, C5l1, Immt, Napa, HSD3B, Gldc, Atp5f1c, Ebp, Pnp, Pecr, Tmbim6, Cd302, Ets2, Tmem134,
Tat, Atp1b1, Apoe, Zc3h15-ps3, Idi1, Pdk4, Tram1, Ftcd, Mtarc2, Msmo1, Acsl3, Herpud1, Eif4g2, Cdc50a, F10, Acta2, Atp5f1a, Snrnp25, Tacr1, Ssx2ip, CES5, Decr1, Gck, Atp5pb, Atp5mc2,
Acly, Ndufs7, Mtmr4, Polg2, Ssr1, Klf9, Pon1, Ndufs2, Cyp7a1, Cisd1, Agt, Chdh, Gc, Psmd2, Apcs, Ndufa3, Dpp4, Mapk6, Pdk2, Akr1c14, Cbs, Tm4sf4, RGD1564906, Emc3, Zfp260,
RGD1309362, Adhfe1, Map2k5

Down-regulated or lower (297):
Lage3, Rpl18, Ctla2a, Haao, Clns1a, Rpl23, Cdk1, Scp2, A2m, Clec4f, Ugp2, Vps25, Ndufb10, Serpina3m, Sdhb, Mgmt, Mpc1, Tln2, Rps15, Slc22a1, Timm10, Serp1, Pfdn5, Prdx4, Tubb4b,
Vps29, Marchf6, Ephx2, Wbp1l, Pklr, Rdh16, Mbl1, Rnaset2, Serping1, Cib2, Serpina3n, Ybx3, Dio1, Tmem126a, Cops9, Reep6, Dusp3, Cyp1a2, Msrb1, Nit2, Vtn, Pemt, Psmc4, Bola1, Eci3,
Arap1, Nudt7, Nt5e, Slc25a30, Abcb11, Eif4a1, Mgst1, Arl1, Mgat4b, Ran, Plpp3, Nqo1, Cdh1, Creg1, Inhbe, Lamtor2, Mxd4, LOC120101643, Bkgd, Serpind1, Fabp1, Rhoa, Tmem205, Mrpl15, Fbp1,
Ube2g2, Ywhah, Dnase1l3, Timm13, Mtarc1, Cyp4f6, Rcl1, LOC302085, Capn15, Pgk1, Mst1, Apoa2, Gnmt, Banf1, Abi1, Prelid1, Rpl12, Plrg1, Hsd17b2, Khk, Serf2, Tyrobp, Gckr, Vdac2, Bri3,
Tagln2, Aox1, Hao2, Eif2s2, Lcat, Stt3b, Smad5, Rps19, Psmd6, Psma1, Kmt2b, Tardbp, Dapk1, Rps11, Selenof, Sparc, Sec11c, Rack1, Rps6, Rbis, SULT1C1, Sert1, Vkorc1, Perp, Hmgb2,
Rab11a, Atp6v1f, Mogs, C3, RT1-Da, Lrp1, Cideb, Pdpk1, Smpd1, Glul, Cycs, Mif, RGD1561181, Adgre5, Urod, Dnajc3, LOC100125365, Stard10, Hspe1, Mdh2, Prodh2, Serpina11, Cmbl, Akr1a1, LOC100910973,
Rarres2, Id3, Tmem14c, Tln1, Alas2, Tubb5, Psma4, Psma5, Flna, Adtrp, Tnfrsf9, Atp5mc3, Pgap6, Zfand6, Bsg, Prc1, Ddc, Gamt, Arhgap8, Prdx1, Galnt2, Prph, Shmt2, Cxxc5, F5,
Stmn1, Cdv3l1, Pabir1, Ninj1, Cavin3, Kdelr1, Alb, Gdi2, Asic3, Ndufv2, Spp2, Tbca, Mrps23, Swi5, Ibsp, Myh9, Faap24, Hsd3b7, Pgrmc1, Acsl5, Pdk1, Tmem223, Cxcl12, Fgb, Atp5mc1,
Psme2, RGD1565889, Ndufb8, Gchfr, Atp5f1d, Asgr2, Rnls, Rps20, Alad, Cyp2a2, Tmem176a, Ephx1, Cd74, Phb2, Nptxr, Gars1, Htra1, Psmc1, Gclc, Mrps5, Egfr, Pah, Acat1, Rrp7a, Eln,
Katnbl1, Ergic1, Gstm1, C1qc, Plac8, Mpst, Fbxo9, Serpina3c, Abhd2, Osgin1, Fcna, Ldhal1, Mrfap1, Anapc11, Aldh16a1, Nlgn2, Mat2b, Ttn, Slc22a7, G6pc1, Akr7a3, Ndufb5, Gys2, Rbp1, Ccl6,
Cox7b, Cyp2c11, Psmc2, Txndc15, C1qa, Apoa1, Ltbp4, Amacr, Tmed9, Ldha, Slc22a18, Lman1, Tuba1b, Ethe1, Fkbp11, Pold4, Nrep, Papss1, Rps10, Cyp2f4, Slc37a4, Gclm, Acox2, Rpl10a, Rpl10,
Kynu, Sdf2l1, Rpsa, Lamp2, Gne, Dhtkd1, Ppif, Apoc1, Pitpnb, Rps17, Psmb3, Rpl39, Sephs2, Aadac, Nme2, Slc10a1, Rida, Cpb2, Cope, Plg, Rpl32, Ca3
